# Ochratoxin-A

Organism: Homo sapiens
Source: Enrichr library LINCS L1000 Chem Pert Consensus Sigs
Set type: genes differentially expressed after treatment with a drug or compound
Resource: https://maayanlab.cloud/sigcom-lincs/#/Download

Up-regulated or higher (249):
A2M, ABAT, ABCD3, ADA2, ADGRL2, AFG2B, AGT, AGTR1, AHNAK, AHSG, AKAP7, ALB, ALDH5A1, ALDH8A1, ALOX5AP, ANKRD10, AOC1, APLP2, APOA1, APOA2, APOH, APPBP2, AQP1, AQP3, AREG,
ARHGDIB, ARHGEF3, ATP2A2, ATP6AP2, AVL9, BAZ1A, BCHE, BFAR, BZW1, C1QB, C3, C7, C9, CA12, CA2, CAPZA2, CASK, CCDC47, CCND2, CD200, CD53, CD93, CDH1, CEACAM5, CEACAM6,
CELF2, CFI, CHD9, CHEK2, CHSY1, CLIC5, COBL, COTL1, COX16, CRK, CRP, CRYBG1, CTDSPL, CTR9, CTSZ, CYFIP1, CYTL1, DCHS1, DDX21, DEFB1, DNAJC12, DNASE1L3, DUSP7, EDEM1, EDNRA,
EDNRB, EIF5B, ELK3, ESR1, F2R, FABP5, FAM120A, FAM3C, FBP1, FCN3, FEM1B, FGF9, FHOD3, FLRT3, FRMD4B, GAL, GALNT3, GLUD1, GNAQ, GNAS, GPM6A, GPX3, GRB14, GUCY1A1, HAL,
HGF, HOPX, HPGD, HS3ST1, ICMT, IFI16, IGFBP1, IL1RAP, IL1RN, IL33, INAVA, INHBB, INSR, IRF8, KCTD12, KIAA0040, KLK10, KLK7, KRT6A, LAMB1, LAMC1, LARP4, LCP1, LEF1, LPP,
LRRFIP1, LSM5, MACF1, MAN2A1, MAP2K1, MGLL, MS4A4A, MT1E, MT1F, MT1H, MT1M, MXRA5, NES, NID1, NMU, NR2F2, NT5E, NUP50, OLFML3, OPN3, OVGP1, OXR1, PAK2, PAPOLG, PBX1,
PBX3, PCDH17, PCOLCE, PDGFC, PDGFRA, PDZK1, PI3, PLAT, PLK1, PLPPR1, PLS3, PODXL, PPP2R5C, PRKCA, PRRC2B, PTP4A2, PTPRN2, PXDN, RAB11A, RAB14, RAB22A, RAC1, RAD23B, RAI2, RASA4,
RBBP6, RBM47, RBM8A, RBP1, RGCC, RGS10, RIDA, RNASE6, RNF128, RPS26, RSBN1, S100A10, S100A8, SACM1L, SACS, SAP18, SCGB2A2, SCNN1A, SDC4, SEC24A, SEC62, SEMA3A, SERPINA1, SERPINA5, SERPINA6,
SERPINB3, SERPINB4, SERPINB9, SERPINF1, SHROOM2, SLC1A1, SLC30A1, SNX1, SNX10, SORBS1, SPINK5, SPON1, SPRR1B, SRD5A1, SRPX, SUB1, SUN1, TACSTD2, TAOK3, TCAF1, TCF12, TCF4, TDO2, TFF1, TFPI2,
TGM2, TM7SF3, TM9SF3, TMBIM6, TMEM176B, TMEM45A, TPM4, TSPAN12, TSPAN13, TSPAN7, TUBGCP3, UBE2L3, UBE3C, UGCG, VCAN, VSIG4, WT1, YES1, YME1L1, YWHAE, ZBED2, ZBTB10, ZC3HAV1, ZYX

Down-regulated or lower (238):
ABCA2, ABCC1, ABCC10, ABHD4, ACSL1, ACVR2A, ADAM12, ADIPOQ, ADRB2, AGAP1, AKR1B1, AKR1B10, AKR1C1, AKR1C2, AKR1C3, ALDH1A1, ALDH3A1, AMDHD2, AOPEP, AP5Z1, APBB3, ARHGEF1, ARMCX1, ASPH, ATF3,
ATG2A, ATG4B, ATP5PD, AVEN, B9D1, BAG2, BIK, BMP4, BTG1, BTG2, CAMP, CBR3, CCN2, CCN3, CCNL1, CCNO, CD79A, CD79B, CDC25B, CDK5RAP3, CDKN2C, CEMIP, CGGBP1, CHI3L1, CHKB,
CHMP4A, CHMP6, CHST2, CIDEC, CIRBP, CLGN, CLIP4, COL9A2, COL9A3, COMP, CRISP3, CXCL8, CYB5R2, CYBRD1, CYP1B1, DDIT3, DKK1, DMAC2L, DMBT1, DMXL2, DNAJB1, DUSP2, EIF3K, ENPP4, FABP4,
FADS1, FADS3, FAM117A, FAM50A, FGF2, FOSL2, FOXC1, FPGS, FTH1, G6PD, GABRE, GADD45B, GALE, GFER, GMPR2, GOLGA8A, GPNMB, GPR137B, GPX4, GREM1, HEBP2, HGS, HMOX1, HOOK2, HSPA6,
HSPA8, HYI, ID1, IFI35, IFI6, IKBKE, IL1R1, INO80B, IRF9, IRS2, ISG15, ISG20, ITGBL1, JMJD6, JUNB, KCNJ2, KHNYN, KLF2, KLHDC2, KLHL24, LCN2, LGALS1, LGR5, LHPP, LSS,
LTF, MAN2C1, MCOLN1, METTL22, MGAM, MLST8, MMP3, MRPS16, MS4A1, MTG1, MYL5, NADK, NELFE, NOL3, NQO1, NR4A1, NUPR1, OLFM4, OPLAH, ORMDL2, OSER1, PAX5, PBXIP1, PCOLCE2, PCYT2,
PDE4DIP, PDGFRL, PDK3, PDXK, PENK, PER1, PEX11A, PFKM, PFN2, PGD, PIK3IP1, PILRB, PIR, PLAAT3, PLIN1, PLPP2, PLSCR3, PNKP, POLD4, POLR2I, POU2AF1, PPFIBP2, PPM1A, PRR16, REG1A,
REG3A, RFNG, RGS13, RHOB, RNF115, RPL10, RRAGD, S100P, SAP30, SC5D, SCAND1, SCG5, SDR39U1, SELENBP1, SFRP4, SH3GLB2, SLC12A2, SLC16A6, SLC25A11, SLC25A37, SLC2A6, SLC35A3, SLC38A6, SLC39A4, SPIB,
SPSB3, SQSTM1, STAG3, SYNM, TARP, TBX3, TCEAL9, TCL1A, TFDP2, THBS4, TINF2, TLR4, TM7SF2, TMC5, TNFAIP2, TNFRSF14, TNFSF9, TPM2, TRIB3, TSPYL2, TSPYL5, TXNDC9, TYK2, UAP1L1, UBE2E3,
UCHL1, UCP2, VAMP1, VTCN1, WDR13, WDR45, WDR73, WDTC1, WIPI1, WNT5A, ZC3H12A, ZNF423, ZSWIM8
